Organism: Homo sapiens
Source: Enrichr library L1000 Kinase and GPCR Perturbations
Set type: genes differentially expressed after knockdown, knockout, mutation or overexpression of the named gene
Resource: https://clue.io/

Up-regulated or higher (300):
ABHD18, ARHGEF28, COL19A1, NDUFB7, GRIK1, HOXC4, PUS7, MTHFD2, BCS1L, ADPRH, PAPSS1, CDKL2, MLX, LONP1, MVP, LOC100130741, CFAP70, LOC399904, MANBA, VAPA, MAP1A, ARHGAP24, SUV39H2, FRMD8, POU2F2,
SLC22A7, MAP3K11, H4C5, SLC25A30, KRT75, AKAP3, PHAF1, SYP, GABARAPL3, HIVEP1, AGFG2, PARP3, MYNN, ABCD4, PPDPF, GTPBP1, NBN, DIAPH1, ORC5, REPS2, BIN3-IT1, EIPR1, PLA2G3, FUT2, SSTR1,
LMBR1L, HTR7, SCMH1, SCGB1A1, LRP8, LETM1, COL6A3, EIF2B3, AKAP13, GPR107, LAMTOR2, UBR2, RPL18, RAB2A, TTLL5, FLNB, MAPK6, RGS12, TRIOBP, IGLV4-60, SLC5A5, VRK3, MAX, IDH3G, CCDC106,
VEZT, DDX49, LOC100507009, AP5S1, EYA3, STOML1, RREB1, H2BC13, DYRK1B, PPARGC1A, PLA2G2D, DIAPH2-AS1, TRAPPC2L, NENF, ELL, ZNF750, SIRAL2, WNT1, ZSWIM1, IRS4, TUBGCP2, LOC100131510, DGCR11, SLC25A5, CHRD,
VPS16, GFER, PDLIM4, PRKN, CDC40, HECTD3, CDKN2C, NFIX, PRKAG2, INPP4A, PACC1, DMD, LYPLA2, CDC42EP2, CCR6, ZNF710, EXTL2, CCDC88A, ZCWPW1, IDS, HNF1A, APOL2, RIOK3, MBOAT7, SLC43A1,
GIPR, ZNF324B, SCFD1, ARHGDIA, NYX, LSM14B, SLC16A3, MATN1, OCLM, MUC13, SACK1E, DEF8, ZNF197, SIGLEC15, USO1, LHX1, IL5, HPSE2, VPS11, TOMM34, MKRN3, MYBBP1A, LOC80054, DRICH1, KIR2DL2,
ZNF205, GSTCD, USP22, GNAT3, CEBPG, ZNF329, PPME1, PDCD5, SERPINB8, SCAND2P, HIF3A, MRPL41, P2RX3, PEX16, NECAB3, RPL10, IGF2BP3, SIRPB1, KCNS1, PCDHB12, ZNF263, GEMIN4, CSTB, S1PR2, GGA3,
LY9, TBC1D31, NRBP1, DPF3, SARS2, LRRC49, KLHL18, GUK1, WFDC2, PLCB1, COQ7, SNRPC, RIOX2, KLHL28, MTERF1, GATD3, PLAAT2, PRR16, UBC, TRAF6, HLA-DOB, CCN3, DIS3, ABO, SSX1,
ALKBH1, WDR77, GLB1L2, CDC37L1, TP53AIP1, RPL7A, POLL, CHERP, ATG16L1, CA5A, DNAH7, TNFRSF10C, BORCS8, MMP24, SULT1C2, TUBA8, RNPS1, HRH2, FHL5, GATAD1, CDX2, KSR1, TSPAN5, MED6, CPEB3,
ZBTB17, SUPT5H, CRK, GPT, CDK5R2, GPR6, PXN, MOSPD3, MECOM, ZNF606, TOMM20, IQCC, PLEKHS1, TAF7L, TRMU, MAL, ARNT, MARCHF5, CCT8L2, DYNC1LI2, COBLL1, TBX6, HOXC8, NINJ2, CST6,
ACTMAP, COMMD9, DOP1A, ZSCAN2, DCTN4, FBXO46, PCDHGA8, ATXN8OS, PSMA3, ARFGEF2, PTPRG, SUZ12P1, DGKI, SNRNP35, TAAR5, GAR1, POFUT2, CS, SMIM8, BRF1, ELL2, GIT2, PPY2P, LFNG, ZBTB43,
PLPPR4, MLLT10, PKNOX1, SLC6A2, ANGPT1, GAPDH, ERGIC2, ODR4, WASF2, CAMSAP1, RGSL1, GPR37, ZNF277, FLJ11710, TERF2, SLC9A7, CXCL9, RACK1, FKBP8, NDUFAF5, FDXR, KCND3, CEP250, ATP5ME, MTREX

Down-regulated or lower (300):
ZNF41, TNFRSF25, SLC52A1, PPP1R3A, DES, OPCML, CEP68, CDKL5, SLC18A1, NTS, ZPR1P1, SUOX, IL12B, GAD2, NKAIN1, PIN4, PCDH7, TBX3, FBXO9, RSU1, VCX2, C7, PODXL2, WFDC1, ZNF345,
MED12, CAMK2G, WASHC3, RAP2B, CENPO, TOP3A, SLC30A5, CUL4B, GPR183, PGLYRP1, POLR3E, CCNB1, PYHIN1, PRM1, CLEC4M, EIF2B5, CBLN1, UTF1, H4C7, TONSL, TFDP2, ABCG2, TAP2, PRKY, LOC100131825,
TPMT, SNED1, RNFT1, MED17, SPAST, RNF17, RBMXL2, GRIN2D, SOX1, CREBBP, SUMO1, FAM66D, SUZ12, LLPH, KIAA1661, GLO1, NR2C1, TTTY14, CAVIN1, PPP6R1, HACD3, TTR, SAP130, BTD, MEP1B,
CRY2, NDUFS6, GBX2, CCNB2, TNS2, KIFC3, LMF1, GTF2H2B, FOXD3, DHX9, KCNH1, KIF3C, PCCA, ACIN1, CHCHD2, GGA2, JAK3, PTPN1, SHMT1, XCR1, ZNF184, KIAA0509, ZNHIT1, FCN1, VANGL1,
SEMA4A, MYO5A, NUP50, CTRB2, SLC66A3, CD3G, CDC73, CDC25C, FAM124B, DELEC1, ANP32A-IT1, CCAR2, FCN2, CDK10, PNO1, CHMP4A, PDZD7, FUBP3, WASHC5, PSMB6, LBX1, PFKFB3, TAF11, FCAR, TAOK1,
RAP2C, RASA3, LYZL6, ZNF442, ACTR1B, ADIPOR2, MMP16, ANKS1B, ZC4H2, RGS11, IK, ZIC4, DERA, OR12D2, ACYP1, RAB7A, CSTF2, HES2, FSCN2, LOC57399, GLP2R, KCNJ13, KHNYN, FLJ20712, TYRO3,
DCUN1D4, MDM2, SELENOT, DBI, AZGP1P1, PEX14, CNOT2, TAS2R13, TTN, GSC2, CYP2B6, TOR4A, CA3, MEX3C, NDUFB2, PDAP1, TAS2R14, IFT74, ZBTB6, MTMR7, SPR, CALM2, ADAM18, BUB1, ESR1,
IL23A, BTBD18, USP33, USP39, TMEM183A, EFCAB14, LOC100507619, ADGRG6, SASH3, TNFSF11, ZNF135, TNP2, SUSD5, PXDN, SCPEP1, GABRA3, NR1I3, SERPINB9, CENPU, ATRAID, KLRK1, CPLANE1, DHFR, CLEC4E, PSMA2,
ACSL6, SLC19A3, SIGLEC9, STAB2, SPATA6L, CTSK, OR3A2, RAX, HSPA1L, DNAJC13, SCN9A, LRCH1, HMGN2, MYL2, ACAP2, S100A5, RAVER2, E2F8, IFNA10, IGHG1, MDFI, SEC16A, H2BC4, HERC4, SLC39A1,
SYNPO2L, P2RY6, SEZ6L2, ERH, LAS1L, NUSAP1, BLZF1, SLC47A1, TRIM48, GABRG3, TAF2, MYF5, MYO16, NUDT9, GRM1, NEUROG3, MYOZ2, S100A13, ELOA2, FEM1B, SNTB2, ABI2, MSH4, NDST4, STAT1,
LECT2, RXFP3, FASTKD2, SLC22A6, FAM168A, JPH2, ATP2A1, MED27, BTF3P11, NTN3, ASB4, FCER1A, NSL1, CPSF1, C6orf62, OPHN1, ECHDC2, GTF3C5, ABCB4, CSTF2T, MYL12B, HOXD13, ECH1, PRDM16, SNRPG,
SDC3, ZMYM4, STEEP1, SKA1, TBCE, SMPDL3B, KDM5D, MYO1F, SLIT3, PAX3, PDGFB, TMCO1, AOC4P, AMELY, POLR2C, TPRA1, FGF20, GCM2, PCP4, NECTIN3, CYTH3, BCL6, SCN1A, GRN, SLFN12

Set: RXFP1 knockdown 96h HT29
